# Eliciting fdr shrna frequency clones, PMC4399223 (Table1)

Organism: Homo sapiens
Source: Enrichr library Table Mining of CRISPR Studies
Set type: hits from tables of published CRISPR screens

Genes (66):
- MNT (MAX network transcriptional repressor)
- MAFG (MAF bZIP transcription factor G)
- NRARP (NOTCH regulated ankyrin repeat protein)
- MRG2
- ASAP1 (ArfGAP with SH3 domain, ankyrin repeat and PH domain 1)
- PROX1 (prospero homeobox 1)
- ASB4 (ankyrin repeat and SOCS box containing 4)
- NFATC3 (nuclear factor of activated T cells 3)
- CERS6 (ceramide synthase 6)
- FOXN1 (forkhead box N1)
- OTX1 (orthodenticle homeobox 1)
- MYC (MYC proto-oncogene, bHLH transcription factor)
- HOXD8 (homeobox D8)
- HNRNPAB (heterogeneous nuclear ribonucleoprotein A/B)
- FOXC2 (forkhead box C2)
- MAFB (MAF bZIP transcription factor B)
- E2F6 (E2F transcription factor 6)
- SOX21 (SRY-box transcription factor 21)
- NR0B1 (nuclear receptor subfamily 0 group B member 1)
- TCEA2 (transcription elongation factor A2)
- KLF8 (KLF transcription factor 8)
- RBBP8 (RB binding protein 8, endonuclease)
- NR2C1 (nuclear receptor subfamily 2 group C member 1)
- TEF (TEF transcription factor, PAR bZIP family member)
- TRPS1 (transcriptional repressor GATA binding 1)
- CBX4 (chromobox 4)
- MTA3 (metastasis associated 1 family member 3)
- FOXJ1 (forkhead box J1)
- NFE2L1 (NFE2 like bZIP transcription factor 1)
- PAX8 (paired box 8)
- TCF21 (transcription factor 21)
- LMO2 (LIM domain only 2)
- TBP (TATA-box binding protein)
- KLF5 (KLF transcription factor 5)
- GTF2H4 (general transcription factor IIH subunit 4)
- NR2F2 (nuclear receptor subfamily 2 group F member 2)
- NR1I3 (nuclear receptor subfamily 1 group I member 3)
- NR1H3 (nuclear receptor subfamily 1 group H member 3)
- THRB (thyroid hormone receptor beta)
- GCDH (glutaryl-CoA dehydrogenase)
- KLF4 (KLF transcription factor 4)
- ID1 (inhibitor of DNA binding 1)
- TCF4 (transcription factor 4)
- IRX6 (iroquois homeobox 6)
- LEF1 (lymphoid enhancer binding factor 1)
- GATA6 (GATA binding protein 6)
- EZH2 (enhancer of zeste 2 polycomb repressive complex 2 subunit)
- POU1F1 (POU class 1 homeobox 1)
- HOXA5 (homeobox A5)
- TBX20 (T-box transcription factor 20)
- TCF19 (transcription factor 19)
- ID3 (inhibitor of DNA binding 3)
- ANKRD33 (ankyrin repeat domain 33)
- SOX9 (SRY-box transcription factor 9)
- OVOL2 (ovo like zinc finger 2)
- HLF (HLF transcription factor, PAR bZIP family member)
- PPP1R16B (protein phosphatase 1 regulatory subunit 16B)
- KAT8 (lysine acetyltransferase 8)
- KLF9 (KLF transcription factor 9)
- VDR (vitamin D receptor)
- ETS1 (ETS proto-oncogene 1, transcription factor)
- CERS4 (ceramide synthase 4)
- MYOG (myogenin)
- ANKRD46 (ankyrin repeat domain 46)
- PYCARD (PYD and CARD domain containing)
- NR1H4 (nuclear receptor subfamily 1 group H member 4)

Study: PMC4399223
